Organism: Homo sapiens
Source: Harmonizome dataset LINCS L1000 CMAP Chemical Perturbation Consensus Signatures
Set type: small molecule perturbation
Association: gene-small molecule associations by differential expression of gene following small molecule perturbation
Measurement: gene expression by L1000 assay

Increased expression (18):
GPATCH8, SNAP25, ACAT2, E2F2, RBKS, ADCY1, GDF5, PLA2G6, OR51E2, KCND3, NSG2, ZCWPW1, SSR2, KYAT1, AP3B2, LETMD1, MYT1, APOLD1

Decreased expression (33):
POLR2I, PUF60, CDC20, RHOBTB1, RBM42, TMEM147, GPI, COX6B1, LSM14A, TBCB, UQCRFS1, FLI1, PLAGL1, CAPNS1, RYR1, ANKRD27, H2AX, STIP1, MROH9, ZDHHC13, SLC5A12, WASHC4, SORL1, EIF3K, SYNPO2L,
ASPA, ZNF146, ST8SIA4, OSGIN2, KLHL41, PIK3CG, PLAAT3, ECHDC3

Gene set: BRD-K42400758
